Perturbed factor: CDK7 (DataSet_03_404)
Species: Homo sapiens
Database: KnockTF
Method: differential expression after knockdown or knockout of a transcription factor or cofactor; direction is not given

Most changed genes, in the source's order (500):
NIBAN1, NGFR, OLFML2B, BGN, ECM2, SOX8, HMOX1, ENTREP1, SCN7A, KLF2, PRUNE2, PIK3CG, CHAT, SMOC1, TAP1, GALR2, KRTAP3-2, SLC16A3, ACVR1C, KCNN3, ELF3, PLA1A, PRSS23, NPTXR, SPRY4,
RNF152, ADM2, PNCK, CPM, ESPNP, SULF2, ALK, CYP4F2, TRPC7, IGF1, ADAMTSL5, BEST1, PI3, PGBD5, SYT14, TMEM217, B3GAT2, ADAM12, MAN1A1, ELAPOR1, CHAC1, FOSL2, NLRP1, SLIT3, SNORA63,
COL21A1, JDP2, RPS6KA2, PLA2G12B, RNU11, SCARNA7, SYNPR, IRX6, LTBR, SLC25A34, GSTT2, HSPA7, LTA, PTGER3, SLC30A8, TSC22D3, MICA, KANK4, RGMA, RP1L1, NPAS3, GAL3ST1, CLDN10, CNKSR3, GJA10,
NUPR1, ULBP1, C1R, DUSP6, GARIN1A, FXYD5, GRHL3, ISG15, LINGO3, UNC13C, GATA2, C5AR1, RCAN2, LEFTY1, P2RX6, BEND7, PEAK3, GABRR1, GGN, HLA-DPB1, PTGDS, TMIGD2, TRIML2, ZSCAN10, FLVCR2,
COL9A1, GNAO1, MYCN, ARGFX, MISO1, MYH8, PSD2, PSG9, SLCO1A2, HSPB8, PAPPA2, FBLL1, GUCA1B, GPNMB, ANGPT2, BTBD19, C19orf38, CPNE6, HTR1E, PHLDA2, S100A14, SERPINB8, ST18, STMN4, RASGRP3,
SMIM43, PLAU, C1QL1, BDKRB1, PIP5KL1, NOX5, PDE3A, KCP, KRTAP5-1, RNU4ATAC, VMO1, TGFBR2, FAS, CDKN1A, ASPN, TMPRSS7, PAMR1, MYMK, CELF6, AQP5, ARAP3, CPA4, EHF, ELN, FLJ13224,
CFAP92, MICB, NPC1L1, PLPP2, SLC3A1, VGF, LRRN1, KRT40, CDKN1C, CFAP276, MCF2L2, PMFBP1, RAB26, KCNH1, RDM1, CYP19A1, KRT17, C6orf118, DPY19L2P3, EPHB1, HMX2, JAKMIP3, KLK2, LGALS4, MAFA,
MAGEC3, SIAH2, SLC5A11, TREM2, UBASH3B, TSPAN10, BICDL1, FOXD2, HSPG2, RTN1, TFPI, CNTN2, IL21R, CD300E, CYRIA, HPSE, MPP4, BTK, L1CAM, CNIH3, CYP2W1, ZNF473CR, GABRR2, HS3ST6, IGFN1,
KLHL38, KRT7, MASP1, NACC2, PLXNA2, RFX6, SNORA60, WBP2NL, MKI67, CRSP8P, CAMK2A, GRIK5, DIRAS3, HKDC1, NTF3, SRPX2, ACE2, ALDOB, BAAT, C8A, DSCR10, ISG20, ISL1, LHX1, PNLDC1,
TSKS, TSNAX-DISC1, PRELP, PRDM11, SYT17, SLC7A8, TIMP2, LGALS1, CABP5, SLC6A20, TEKT2, CALML3, MAT1A, MEGF6, UNC13A, CYP4F3, TIMP3, ABLIM2, ANKRD44, CD274, FAM106A, PNLIPRP1, CNN1, HAPLN4, MYADM,
CREB3L1, ACTG2, ARSJ, CIMIP6, CARD6, CLEC18B, CLEC4D, CMKLR1, COX4I2, CST1, LECT2, MAF, NAPSA, OLFM1, PPP2R2C, PRSS36, SGK3, SLC26A3, TLCD4, SERPINB6, TMTC1, LHX3, ANXA1, MACF1, CSRP1,
SLC8A1, IGFBP6, COPZ2, SAMD14, A1CF, DMGDH, PTGER4, GDF15, PLA2G4C, CLDN1, GPR3, ITGBL1, SEMA3E, ETV5, CAVIN1, ORAI3, PARM1, PHLDA3, ULK4, MYOM3, DNAH11, C11orf16, CGB1, COX7A1, CRISPLD2,
EDN3, ETV7, F13A1, FBXO43, ITIH2, KIF5C, KLKP1, LINC02381, LRRC10B, NLRP9, PLEKHG5, TDO2, ZNF365, ICAM1, IL34, LHX4, GNRHR, KRT19, RELB, KLHDC8A, VAMP5, KITLG, KIF12, TMEM45A, ZSCAN4,
MTMR9LP, CYP1A1, GPC4, SCARNA9, SP100, ST7, ST8SIA5, XKR7, MSC, NPFFR2, GPR61, CD82, RELL2, GPRASP2, RHBDL2, DLEU7, MEG3, RHBDF1, LOC440028, TMPRSS6, CCDC8, LRRC38, SYN1, IP6K3, FOSL1,
ABCA13, AGRP, CYB5R2, DMBX1, EVPL, SACK1F, GABRA1, GLDN, HLA-DRB1, HTR2C, IGSF6, LILRA6, LMOD2, LOC344967, LOC389705, MIR503, PCDHGC5, PTPRQ, PTPRVP, RASGRP2, RBKS, SMOX, SP9, STK32B, TNN,
TSHR, TSHZ3, TUBA3C, ZNF521, CATSPERG, NIPAL1, AMHR2, SLC40A1, PAPPA, RTP1, SDC1, ACSS3, S100A11, HSPB7, CAPN8, DIO2, H2BC14, SLC23A3, ZNF732, LIMD2, LGALS9, MIXL1, PRRT4, CHRNB2, GBP1,
SPACDR, PIP5K1B, MYOZ2, LYNX1, CRABP2, MMP9, LRRC8E, PARP9, SPAG6, SSTR2, ANPEP, HRH3, TRIL, SMPD1, ETV4, FAM174B, PDZRN4, PALM2AKAP2, ETV3L, OSR1, SERPINE2, SIPA1L2, ACTA2, PLCH2, ABCD2,
AKR1C1, AP3S2, ARHGEF38, CAPG, CASP4, CD74, CHST8, CLEC1B, CPNE4, ERN2, RIPOR2, FXYD6, GALR3, HERC5, KIAA1210, KLRF2, LAMB3, LOC401052, LRRC19, MAMLD1, MYH2, NFAM1, POU4F3, POU5F1P4, PRKG1,
PTGER1, RORC, SNORD116-26, TMEM132B, CDC50CP, TPRG1, ZNF442, RHOB, BCAM, HBEGF, RENBP, PLAAT3, NRARP, C1RL, CYFIP1, FER1L4, TINAGL1, DPF3, FGF14, SNORD43, TNFRSF10D, LOC440173, HSD17B3, PTPRB, P2RY1,
H2AC6, FOXD4L3, CLIP2, HMX3, GYG2, TNC, NID1, CABCOCO1, LOC143666, ATP6V1B1, BCL6B, CA10, CCN2, FAM151B, FOXA3, HOXD8, MTRNR2L9, ROS1, SDR42E1, SIGLEC5, TBX4, VWF, CDK7, TAGLN, SLC22A4
